Organism: Homo sapiens
Source: Harmonizome dataset Tahoe Therapeutics Tahoe 100M Perturbation Atlas
Set type: drug perturbation
Association: gene-drug perturbation associations by differential expression of gene following drug perturbation
Measurement: gene expression by RNA-seq

Increased expression (100):
IGF2 ZC3HAV1 RNF213 ERRFI1 IFIT2 OASL IFIT3 DDX60 SPTBN1 INHBA RSAD2 TJP1 PDE4D ATP1B3 SMOC1 MYH9 TXNRD1 ARID1B ABLIM1 MTUS1 ARHGAP21 P4HA1 SERPINA1 IFI6 SEC31A
STK24 EGFR CDC42BPA SIK3 FNDC3A ERN1 FGFR2 NEDD4L B4GALT5 RAP1GAP2 ZFAND6 ETV6 ATXN1 SLC20A2 NPEPPS HMGCS1 VEGFA ESYT2 DIAPH1 TRIO MTDH FUS RIGI HMGA2 SLC38A2
MAML3 ERC1 GRB10 AHI1 EZR PDXDC1 ISG15 AKAP13 KAT6B DTNA NR3C1 TMF1 FRMD5 MSI2 KYNU HERC4 VPS13B EEF1A1 EXT1 LUC7L2 TXNIP SLC7A2 PPP3CA CBFA2T2 DLGAP4
FBXL17 BIRC6 ETS2 PSD3 CALM1 CSNK1A1 YWHAE CMIP RASAL2 IGF1R SQSTM1 HNRNPC POFUT4 PRELID2 GPRC5A MGAT5 PRKDC TSC22D1 RPL5 ZNF609 TOP1 MED13 PDLIM5 ABHD3 LMO7

Decreased expression (100):
- GAPDH (glyceraldehyde-3-phosphate dehydrogenase)
- TMSB10 (thymosin beta 10)
- PTMA (prothymosin alpha)
- POTEF (POTE ankyrin domain family member F)
- HSPA5 (heat shock protein family A (Hsp70) member 5)
- PABPC1 (poly(A) binding protein cytoplasmic 1)
- JMJD1C (jumonji domain containing 1C)
- NAMPT (nicotinamide phosphoribosyltransferase)
- RPS6 (ribosomal protein S6)
- STAT6 (signal transducer and activator of transcription 6)
- SLC38A1 (solute carrier family 38 member 1)
- MUC16 (mucin 16, cell surface associated)
- VIM (vimentin)
- KRT17 (keratin 17)
- S100A6 (S100 calcium binding protein A6)
- RPS16 (ribosomal protein S16)
- RPS5 (ribosomal protein S5)
- RUNX1 (RUNX family transcription factor 1)
- RPL35A (ribosomal protein L35a)
- RPLP0 (ribosomal protein lateral stalk subunit P0)
- FNDC3B (fibronectin type III domain containing 3B)
- GOLGA4 (golgin A4)
- DLG1 (discs large MAGUK scaffold protein 1)
- RPL15 (ribosomal protein L15)
- STC1 (stanniocalcin 1)
- MCTP1 (multiple C2 and transmembrane domain containing 1)
- RPS12 (ribosomal protein S12)
- SEPTIN7 (septin 7)
- MT2A (metallothionein 2A)
- RPS20 (ribosomal protein S20)
- NKD1 (NKD inhibitor of Wnt signaling pathway 1)
- UBC (ubiquitin C)
- TPM4 (tropomyosin 4)
- ENO1 (enolase 1)
- DOCK4 (dedicator of cytokinesis 4)
- RPS19 (ribosomal protein S19)
- ERO1A (endoplasmic reticulum oxidoreductase 1 alpha)
- SERPINE1 (serpin family E member 1)
- RCOR1 (REST corepressor 1)
- RPLP1 (ribosomal protein lateral stalk subunit P1)
- PEAK1 (pseudopodium enriched atypical kinase 1)
- EIF1 (eukaryotic translation initiation factor 1)
- CAPN2 (calpain 2)
- CXCL8 (C-X-C motif chemokine ligand 8)
- LDHA (lactate dehydrogenase A)
- CARD16 (caspase recruitment domain family member 16)
- EEF2 (eukaryotic translation elongation factor 2)
- RPL31 (ribosomal protein L31)
- PKM (pyruvate kinase M1/2)
- HELZ (helicase with zinc finger)
- BRAF (B-Raf proto-oncogene, serine/threonine kinase)
- RAB7A (RAB7A, member RAS oncogene family)
- SF3B1 (splicing factor 3b subunit 1)
- SMC5 (structural maintenance of chromosomes 5)
- RPS25 (ribosomal protein S25)
- RHOA (ras homolog family member A)
- PPP2R2A (protein phosphatase 2 regulatory subunit Balpha)
- UBA6 (ubiquitin like modifier activating enzyme 6)
- ZNF207 (zinc finger protein 207)
- SRPK2 (SRSF protein kinase 2)
- MKLN1 (muskelin 1)
- RPL7 (ribosomal protein L7)
- UBE2D3 (ubiquitin conjugating enzyme E2 D3)
- PTK2 (protein tyrosine kinase 2)
- RTN4 (reticulon 4)
- RRBP1 (ribosome binding protein 1)
- RNF145 (ring finger protein 145)
- FAM13A (family with sequence similarity 13 member A)
- NKTR (natural killer cell triggering receptor)
- SPAG9 (sperm associated antigen 9)
- HNRNPU (heterogeneous nuclear ribonucleoprotein U)
- ZFAND3 (zinc finger AN1-type containing 3)
- SETD5 (SET domain containing 5)
- KDM5B (lysine demethylase 5B)
- SYPL1 (synaptophysin like 1)
- SERPINE2 (serpin family E member 2)
- SCAF11 (SR-related CTD associated factor 11)
- NAP1L1 (nucleosome assembly protein 1 like 1)
- RPL36 (ribosomal protein L36)
- TCF12 (transcription factor 12)
- ROBO2 (roundabout guidance receptor 2)
- APBB2 (amyloid beta precursor protein binding family B member 2)
- INPP4B (inositol polyphosphate-4-phosphatase type II B)
- RPS27A (ribosomal protein S27a)
- HSP90B1 (heat shock protein 90 beta family member 1)
- SCFD1 (sec1 family domain containing 1)
- REV3L (REV3 like, DNA directed polymerase zeta catalytic subunit)
- ANKHD1 (ankyrin repeat and KH domain containing 1)
- KDM2A (lysine demethylase 2A)
- STAG2 (STAG2 cohesin complex component)
- RPL12 (ribosomal protein L12)
- RPS11 (ribosomal protein S11)
- WSB1 (WD repeat and SOCS box containing 1)
- STAU1 (staufen double-stranded RNA binding protein 1)
- YAP1 (Yes1 associated transcriptional regulator)
- RPLP2 (ribosomal protein lateral stalk subunit P2)
- CCNL1 (cyclin L1)
- ZEB1 (zinc finger E-box binding homeobox 1)
- TIAL1 (TIA1 cytotoxic granule associated RNA binding protein like 1)
- INSIG1 (insulin induced gene 1)

Set: Capmatinib_NCI-H2122
Capmatinib perturbation in NCI-H2122 cell line (Tahoe Therapeutics)
